Organism: Homo sapiens
Source: Enrichr library LINCS L1000 Chem Pert
Set type: genes differentially expressed after treatment with a drug or compound
Resource: https://clue.io/

Up-regulated or higher (44):
- MINDY1 (MINDY lysine 48 deubiquitinase 1)
- INHBE (inhibin subunit beta E)
- TMEM47 (transmembrane protein 47)
- MXRA5 (matrix remodeling associated 5)
- TSPAN7 (tetraspanin 7)
- FXYD2 (FXYD domain containing ion transport regulator 2)
- VCAN (versican)
- ANGPT1 (angiopoietin 1)
- CHI3L1 (chitinase 3 like 1)
- TWIST1 (twist family bHLH transcription factor 1)
- PLS3 (plastin 3)
- TSC22D3 (TSC22 domain family member 3)
- NREP (neuronal regeneration related protein)
- CHEK1 (checkpoint kinase 1)
- POSTN (periostin)
- PROS1 (protein S)
- CYB5B (cytochrome b5 type B)
- OBSL1 (obscurin like cytoskeletal adaptor 1)
- DEFB1 (defensin beta 1)
- PEG10 (paternally expressed 10)
- LOXL1 (lysyl oxidase like 1)
- PPP1R3C (protein phosphatase 1 regulatory subunit 3C)
- EMX2 (empty spiracles homeobox 2)
- TMPRSS3 (transmembrane serine protease 3)
- ATP2A3 (ATPase sarcoplasmic/endoplasmic reticulum Ca2+ transporting 3)
- GABRP (gamma-aminobutyric acid type A receptor subunit pi)
- BHLHE40 (basic helix-loop-helix family member e40)
- PLCB4 (phospholipase C beta 4)
- CRYAB (crystallin alpha B)
- IMPA2 (inositol monophosphatase 2)
- TFF3 (trefoil factor 3)
- MAMLD1 (mastermind like domain containing 1)
- HOXC6 (homeobox C6)
- F12 (coagulation factor XII)
- S100P (S100 calcium binding protein P)
- REPIN1 (replication initiator 1)
- PGGHG (protein-glucosylgalactosylhydroxylysine glucosidase)
- KRT19 (keratin 19)
- NOL3 (nucleolar protein 3)
- SEPTIN11 (septin 11)
- THBS2 (thrombospondin 2)
- ISYNA1 (inositol-3-phosphate synthase 1)
- TXNIP (thioredoxin interacting protein)
- IGFBP5 (insulin like growth factor binding protein 5)

Down-regulated or lower (64):
ACP3 ADRB2 ALCAM AREG BASP1 CALML3 CCNE2 CCNF COL4A5 COL4A6 CSGALNACT1 CSTA CXCL1 CXCL13 DNAJB1 DST DUSP5 DUSP6 EIF5 EMP3 FASTKD5 FOSL1 FRMD4B GPRC5A HMGA2
HMOX1 HSPA2 IER5 IFI27 IFNGR1 IGFBP6 KRT14 KRT15 LAMB3 LAMC2 MAFF MYC NEFH NFKBIA PDGFA PFKFB3 PIP PLPP3 PTHLH RELB SCGB2A2 SDC4 SFN SLC39A8 SLPI
SMAD3 SMAD7 SRGN STEAP1 TACSTD2 TENT5A TIPARP TM4SF1 TNFAIP3 TNIP1 VCL ZC3H12A ZFP36 ZFP36L2

Set: LJP006 HME1 3H-mitoxantrone-10
